BRD-A79768653_sirolimus_A549_24_h_3.33_um
Homo sapiens, Harmonizome dataset LINCS L1000 CMAP Signatures of Differentially Expressed Genes for Small Molecules

Set type: small molecule perturbation
Association: gene-small molecule associations by differential expression of gene following small molecule perturbation
Measurement: gene expression by L1000 assay

Increased expression (42):
1060P11.3, ABCC3, ACTG2, ADGRG2, AGTR1, ALDH5A1, ANXA4, BEX1, C6orf62, CA12, CAMK2N1, CAV1, CCNG2, CD24, CD9, CLU, CX3CR1, EFEMP1, FCGBP, GALC, GSTA1, IGF1R, IGF2BP3, IGFBP2, IGFBP7,
ISG15, KRT23, MTSS1, NNMT, PAPSS2, PENK, PLSCR3, PODXL, RPL38, SAT1, SOX4, STOM, TIMP1, TM4SF4, TP53, TRAPPC6A, TST

Decreased expression (37):
ACSL3 ADAMTS1 ASNS CBS CSTA CTH EIF5 EIF5A FOS GARS1 H1-0 IARS2 IDO1 IGHM IGKV1-5 LUM MAGEA3 MLLT11 MMP3 NDC1 PCK2 PDHX PHGDH PITX1 PPIF
PRDX2 PSAT1 SELL SLC1A4 SLC7A11 STXBP6 SYNCRIP TIAM1 TNC TRPS1 WARS1 XIST
